Facilities Kmst6 Aug-Initiated C-Myc GSE118113 2
Homo sapiens, Enrichr library RNAseq Automatic GEO Signatures Human

Study: GSE118113
Set type: genes differentially expressed between conditions of a GEO RNA-seq study

Up-regulated or higher (250):
APEH, NDUFV1, IMPDH2, NCLN, PDLIM4, THY1, DDX49, RPS6KB2, AKT1, ADAM15, EEF1D, TRIR, TIMM50, ELAC2, VARS1, FOXRED1, MRPS34, SND1, GRWD1, EEF2, EEF1G, FLNC, PGK1, TBCD, TKT,
SLC25A1, GPX1, SLC25A10, TUBB4B, TRPV2, PRMT1, ALDOA, SLC25A5, MMP2, UQCRC1, H2AX, ADSL, PCOLCE, FKBP8, BOP1, TUBB, PHB2, C19orf48P, RPS2, ACTB, TUBA4A, GUK1, TK1, TBL3, GSTP1,
SNRPB, MCM7, RPL18A, RAB34, DDB1, ENO1, CDK4, MAZ, CSRP1, USP5, PSMC3, MRPL4, RHOC, TMUB1, CAD, RPS3, CTAG2, TRIM28, PUF60, POLD2, NTMT1, GCN1, MTCH1, PTGES2, MCM2,
MRPL38, DHCR24, ARMC6, TRAPPC5, CENPB, TIMP1, CFL1, RANGAP1, IRAK1, GAPDH, FARSA, AC004057.1, RRP12, PHB1, RPL36, GADD45GIP1, PES1, CAPN1, NOL6, MYBL2, TWF2, DHCR7, SLC25A6, DBNL, INTS1,
ATP5MC1, CPNE1, FKBP4, ACTG1, BRMS1, H1-10, SRM, PLK1, REX1BD, TUFM, TAGLN2, PPP1CA, SIVA1, RPS6KA4, HSPBP1, UBA1, GNB2, DUS3L, DGCR6L, AHCY, KXD1, TPI1, RRP9, EIF3C, KLHDC3,
RAB1B, RPL28, FASN, NOC2L, UBE2S, CHCHD2, CAVIN1, ARAP1, MCM5, LMNA, CCDC86, SKIC2, CA9, PTBP1, POLR2E, SNX17, FAU, RPL13, RPS28, RPL29, PPP2R1A, EIF5A, PTMS, FPGS, G6PC3,
RPLP2, HMGA1, HDHD5, HDGF, NUBP2, SF3A2, PFN1, MRPL12, DYNC2I2, EFHD2, PFAS, CLUH, MCRIP1, DHX37, RPS14, POLD1, MAPKAPK3, SH3GL1, TECR, SCAP, BAG6, GPI, SSNA1, SLC25A39, U2AF2,
PA2G4, WDR18, KATNB1, RUVBL2, RPL35, IFRD2, RPL18, CDC20, ATAD3A, KRT18, FLNA, PRMT5, MAF1, HACL2, RPS16, PKM, SGTA, FBL, THOP1, TUBB3, ARHGDIA, CTU2, AURKAIP1, MBD3, RPS5,
IPO4, AUP1, TRIB3, FASTKD4, NOC4L, NOP53, MIF, DNM2, TUBA1B, RPL8, HGS, EIF3B, FLII, RPLP0, SCAF1, RNF40, MYC, RPS9, NDUFB7, PGAM1, PITPNM1, ATP5F1B, UBB, TUBA3C, TTLL12,
YDJC, FADS2, XRCC3, QARS, TRAP1, ARL6IP4, ABHD17A, NIBAN2, TRMT2A, MDH2, ID3, GPS1, EIF3G, PRELID1, PSMD3, TOMM40, NME1, OAZ1, TUBA1C, AC010970.2, XAB2, EXOSC5, TIMM13, STRA13, APRT

Down-regulated or lower (250):
AAK1 ABI2 ABL2 AC013461.1 ACTR2 ADAMTS1 AHNAK ALDH1L2 ANLN ANTXR2 AOX1 AP3B1 ARCN1 ARHGAP29 ARHGEF12 ARHGEF28 ARPP19 ASNS ASPH ATP13A3 ATP2B4 ATP5MK ATP8B1 AZIN1 B2M
BAG5 BMAL2 C12orf75 CALU CAMK2D CANX CAPZA1 CBL CBX5 CCDC25 CCNC CCND1 CCT6A CD109 CD24 CD274 CDC50A CDK19 CEMIP CFAP36 CLDN12 CLIC4 CLMP CLTC CMTM6
COL12A1 COL8A1 COPB1 COPB2 CPNE3 CPSF2 CREB3L2 CRIM1 CSE1L CTNNAL1 CUL4B DAB2 DCBLD2 DDX17 DDX3X DDX6 DIO2 DKK1 EDIL3 EGFR EID1 EIF2AK2 EIF3CL EIF3E EIF5
ELL2 EML1 EPB41L2 EPS8 ERO1A EXOC5 F3 FAM107B FAM114A1 FBN2 FN1 FRMD6 FST FSTL1 FUBP3 GAS2L3 GFPT1 GNAI3 GNG11 GNG12 GTF2I HDAC2 HERC4 HIF1A HIPK2
HMGA2 HMGB1 HP1BP3 HSP90AA1 HSP90B1 IKBIP IPO7 IQGAP1 ITGA6 ITGB1 ITPRID2 JCAD KIF13A KLF6 KLHL5 KMT2A KRAS LAMA4 LAMC1 LAMP2 LAPTM4A LIMA1 LIMS1 LMO7 LOX
LPAR1 LPGAT1 LSM5 MACF1 MAP2K4 MCFD2 MID1 MITF MME MMP1 MT-ATP6 MT-ATP8 MT-ND4 MTATP6P1 MTDH MTPN MYO5A MYOF NAA50 NAMPT NAP1L1 NCKAP1 NR3C1 NRP1 NSD3
NT5E NUCKS1 NUCLEOLIN OGFRL1 OSMR PAIP1 PALM2AKAP2 PAWR PCNX4 PCYOX1 PDP1 PEG10 PFDN4 PHF10 PICALM PLS3 PPFIBP1 PRKAA1 PRKAR1A PRKDC PRNP PTP4A1 PTP4A2 PTPN11 PTPN12
PTPN14 PURB RAB3B RAB6A RABGAP1 RALGPS2 RCN1 RCN2 RDX RHOBTB3 RND3 RNGTT RP11-293I14.2 RP11-382A20.3 RPL17 RPL26 RPL31 RPL34 RPL7 RPS27L RSL24D1 RTRAF SEC22B SEC23A SEPTIN11
SERPINE1 SERTAD2 SET SFRP1 SLC23A2 SLC38A2 SLC7A11 SLIT2 SMURF2 SNAP23 SNAPC1 SNX14 SOAT1 SON SPIN1 SRGN STK17A STK39 SUCLG2 SVEP1 SYNC SYNE1 TACC1 TBC1D5 TFPI2
TGOLN2 THAP12 TMED10 TMEM167A TNPO1 TOP1 TRAM1 TRIO TSPYL1 TXNRD1 UGCG UHMK1 UHRF1 UQCRB USP24 USP9X WDFY1 WNK1 XIAP XPO1 XPOT YWHAB YWHAZ ZC3H11A ZFP91
